ROCK1 knockdown 96h A549
Homo sapiens, Enrichr library L1000 Kinase and GPCR Perturbations

Set type: genes differentially expressed after knockdown, knockout, mutation or overexpression of the named gene
Resource: https://clue.io/

Up-regulated or higher (300):
ANKRD36BP2, CDH7, DLGAP1, MAP4K1, C1orf35, ATP6AP2, NOL7, NOX3, PPARA, HCG4, JUND, CDH9, SNTG2, KCNB2, ZIC4, CNOT4, ZNF132, MASP1, MEP1A, HCRTR1, PCDH11X, EPB41L4A, ZNF460, TBR1, DYM,
APBA2, ADAM3A, FBXL7, GAD2, OR7C1, SPATA31F2P, EXOC6B, RUNX1T1, LOC100130741, ZNF287, SLC25A3, KCNK10, DMC1, GRM8, CTBP2, FLJ11292, LMAN2, ZNF674, ADGRL2, RAB40A, CPLANE1, MACF1, ABHD17A, GRIA1, ZNF493,
CTAGE1, TAF13, BRSK2, MC3R, PREX2, ACTA2, F2RL3, ANGPTL8, GKN1, LOC647070, AP1G1, CDADC1, LINC01587, PRO2964, OR12D3, CCDC144A, PVT1, GOLGA6A, SERGEF, MED9, ENTPD3, RAD21L1, ANKRD40CL, H2BC13, LATS1,
INVS, OR7A10, GEMIN8, LOC100130331, TAAR5, CRIM1, SCIN, CREB1, TRAPPC13, PCDHA6, LYRM9, TAS2R16, GJA9, IFNA14, PPY2P, SLC6A20, HNRNPA3P1, SLC19A4P, SPICE1, CDKL3, ZNF81, ZNF44, CRTAC1, KIAA0319, SCRN3,
HEXA-AS1, RARS2, ZNF355P, NPHP1, TMEM8B, BTG2, FTO, GUCY1A2, ZEB2, TRPC5, NF1, OR10J1, PCDHB8, SMIM2, NPY6RP, ADAM18, RIMS1, ADAM7, MTRF1L, SPAM1, SYCE1L, NCAM1, LHCGR, RBP4, IFT54,
CLCA3P, MSTN, MTMR7, OR2B6, GRM5, SIX6, GRIN2A, BORCS6, RREB1, FFAR3, PLLP, NAIP, IMPG1, MC2R, OPRPN, SURF1, SLC25A30, KIF25-AS1, ITGA3, LRTM1, INHBC, SLC6A5, SLC7A4, HOXA1, KLHL35,
ZNF471, ZNF80, ADRA1D, ZNF41, IMP4, KLHL28, WRNIP1, DDO, RRH, GP5, DRD1, GABRA4, THAP9, LIPA, LINC00474, ANO2, FCGR1A, KRT83, KIR3DL1, ZNF205-AS1, GRID2, FAM224A, NRAP, KCNK13, ABHD18,
MBTPS1, TRMT44, FGFR1, RGS6, CACNA1E, TAF9B, TDRKH, ERVMER34-1, ZNF695, FAM204A, SIX3, USP53, MAGEB1, PDHA1, FBXW10B, IL17A, FAM135A, TLL1, MMP27, PPBPP2, BRD3, CAPN11, NAG18, PDE6C, GAPDH,
JUNB, CYP3A43, ARHGAP6, SNAPC4, DNAJC28, THPO, CEP41, EXOSC1, CHAT, LAMA1, SORCS3, SLITRK2, MEOX2, RMDN3, MGC13053, REPS1, TNP2, OR1E1, KCNA1, EFNA4, FAABTP, BRINP1, IAPP, PITPNM3, UBTD1,
B3GALT5, SOX18, ZNF225, RPS6KA6, SOHLH2, CFAP68, RPUSD2, IFNA5, ZNF780B, CAT, LOC1720, FAM90A1, WNT6, LGI1, RAB9BP1, KIF16B, ST8SIA3, GRIN2C, RPAP2, TAS2R9, NLRP3, ARHGEF38, CHRNB4, RAVER2, GUCY2C,
MYO7B, LOC100287387, RFX3, NHLH2, OR2F2, DTNA, EFR3B, FBXO4, HCG4B, ADARB2, KDM3A, SLC4A10, PDE12, APOB, GRIK1, PCDH11Y, SNX16, DKFZP434C153, PBOV1, TAF1, ZCCHC14, LOC100508797, MAGEB4, WSCD2, DUX4L8,
SLC4A5, HECW1, OR2W1, DCUN1D2, MAGI1, TEX12, ZNF268, ADAP2, TRPC6, KIAA1654, ACKR4, SENP5, A4GNT, CEP290, PDE3B, ZNF571, ZIM2, TACR3, IL2, OFD1, KLF3, CNTN5, KHDRBS2, RAB33B, MIA2

Down-regulated or lower (300):
ABCC2, ABCG4, ADAM20, AIMP2, AKAP4, ALKBH4, AMELY, AMN, ANAPC5, ANKFY1, AP4S1, APBA1, APBB1, APOL5, ARAP1, ARFRP1, ARL8B, ARMC7, ATAD3A, ATF2, ATOSB, BABAM2, BAD, BARX2, BBS4,
BCL7B, BECN1, BRF1, BSN, BUB1, C12orf43, C1orf159, C1QL1, CAAP1, CACNG1, CACNG3, CCDC106, CCDC134, CCDC22, CCDC51, CCDC86, CCIN, CDC25C, CDKAL1, CDT1, CEMP1, CENPA, CENPF, CENPN, CEP192,
CERS6, CHAF1A, CHMP1B, CHMP6, CHRD, CHRNA6, CLCN1, CLCNKB, CMTR1, COA7, COPG1, COPS3, COTL1, CPSF7, CRYBA4, CRYBB2, CRYBB3, CRYM, CSNK1G1, CYP2C18, CYREN, DAO, DDI2, DKFZP434A062, DMAC2L,
DNAJC9, DNM2, DTL, DTYMK, DUX1, DXO, EEF1A1, EEF1D, EFCAB11, ENOPH1, ESPN, ETV4, EZH2, FAAP100, FAM110D, FANCC, FBXO24, FIRRM, FNDC8, FOXC2, FOXN1, FOXO3, FSCN3, GAB2, GALK1,
GGA2, GINS2, GJB4, GMEB1, GNA14, GP2, GPN1, GPR107, GTF2A2, GTSE1, H1-1, H2AJ, H2AP, H2AX, HAUS5, HIPK1, HMGB1, HNF1A, HTR3B, HYI, IBSP, IKZF4, IL17RC, IL24, INPP5J,
IPO4, ISCA1, ITGA2B, KALRN, KCNC2, KCNN1, KCTD2, KIF1C, KIF4A, KLHDC10, KLHDC3, KNTC1, KRT38, KRT81, LFNG, LHX5, LIM2, LIMK1, LINC01565, LOC100129648, LOC100506571, LOC399904, LOC80054, LRCH4, LRRC31,
LRRC47, LSM3, LYN, MAP2K2, MAP3K10, MAPK8IP3, MAPKAP1, MAT2A, MBOAT7, MCUR1, MEST, MGAT5, MIIP, MNX1, MPPED1, MRPS16, MTA2, MTHFR, MYB, MYH6, NAGLU, NCAPH2, NDUFB1, NEK4, NF2,
NISCH, NKX6-1, NOC4L, NOL9, NOS1, NOX5, NPHP4, NUP210, OGFOD2, OPRL1, OSGEPL1, OTUB1, OVOL1, P2RY6, PACC1, PACS2, PADI3, PCDH1, PCYT1B, PDIA6, PGAP2, PHF10, PHLDB1, PHOX2A, PIGO,
PIK3CG, PIMREG, PLK4, POLA2, POLR2C, POU3F3, POU6F1, PPP2R5A, PRDM5, PRKAR2A, PSME2, PTDSS2, PUF60, PYCR1, QRICH1, QRSL1, RAB35, RAB3D, RABL6, RAD51, RBM48, RBPJL, RCC1, RECQL4, RENBP,
REST, RFC3, RMND5B, RNASEH2A, RNF8, ROBO4, RPL23A, RPLP1, RPN1, RPS10, RPS18, RPS19, RPS23, RPS29, RPS6, RPSA, SART3, SASH1, SEMA7A, SH3BP1, SIRPB1, SLC39A2, SLC44A4, SMAD6, SMARCD1,
SMC4, SMPD1, SMS, SMYD5, SORT1, SPAG5, SPHK2, SPINT3, SPMAP2, SRRT, SS18L2, ST8SIA2, STUB1, SULT2B1, SUZ12, TAF5, TAOK2, TARDBP, TATDN2, TCL1B, THAP3, TIMM9, TINF2, TLE6, TMPO,
TNP1, TOLLIP, TOP3A, TOR1AIP1, TP53TG5, TPM2, TPSD1, TREX2, TRIB3, TTLL3, TTLL4, TUBA4A, TUBB, TUBB6, UNC45A, UNC5B, UPF1, UTP14A, UTP18, WDR62, ZBTB32, ZBTB7B, ZDHHC6, ZNF174, ZNF335
